Set: NVP-BGJ398
Species: Homo sapiens
Database: Enrichr library LINCS L1000 Chem Pert Consensus Sigs
Set type: genes differentially expressed after treatment with a drug or compound
Resource: https://maayanlab.cloud/sigcom-lincs/#/Download

Up-regulated or higher (244):
IL1R1, LY6E, COL16A1, ABCC1, HBB, ELF4, SLIT2, PAX6, AKAP12, HAUS7, FLRT2, GABRE, HOXC6, TEX10, GAS1, NXN, PFKM, FEZ1, CDC7, MLF2, BEX1, PMM2, IGSF3, GNA15, RFX5,
SERPINE2, TYMS, CILP, LRRC41, REEP1, TMEM131L, ANKRD10, ALOX15B, MEIS1, TAGLN, SLC24A3, RPL10, FADS1, FBLN1, C1R, HYOU1, CLC, PTGIS, AKR1C1, AKR1C2, PLXNB2, ERBB2, SOCS2, CYFIP2, TCN1,
FZD2, ITM2C, CENPT, CFD, PYCR1, NLGN4X, FHL1, PDZD2, PPARG, WDR13, TGFBI, TRIB3, DHRS2, EMP3, EEF1A2, MSLN, TLE4, PCP4, EDRF1, DGKD, DNAJA3, IMPA2, COL14A1, SLC39A14, MFAP2,
TENM3, S100A8, MAGED1, TNNC1, ARNT2, LMO3, DAG1, RABEP2, TFRC, MLLT11, PTS, KRT8, PLCXD1, VTCN1, LPAR2, MT1M, TNNT1, EDN1, ABL1, PDGFC, MBOAT7, GOLGA8A, TPSB2, CUX1, MN1,
RAB8A, KRT7, G6PD, XYLT1, OLFML3, TIMM17B, GATA2, SYNC, CLIP3, COLEC12, SFRP1, QPRT, ASNS, FGFR2, GSTM3, TMEM123, CCL19, TIMP1, IGFBP5, PI4KA, APOD, AKR1C3, ODC1, ACKR3, CYP1B1,
FBN2, SLC61A1, LDOC1, MTUS1, NUPR1, TACC2, HOXA10, NCOA1, CPT1A, SNRNP70, FADS3, ISL1, CADM1, HSPA9, TUBB6, TUBG1, ACADVL, SLC38A1, UBA1, TENT4A, ZNF638, CST3, SEMA3C, IGHMBP2, ATG101,
PLAAT1, DCN, WASF1, NIT1, NPTX2, POR, REXO2, EGFL6, ADIPOR2, OSR2, PON2, GNAS, GREM1, PTGDS, MFAP4, INPP5A, SKP2, HOXC10, PTP4A3, CDK16, CEACAM6, CDC25B, S100A4, S100P, F13A1,
CEACAM5, ELN, MFAP5, CHN1, SERHL2, RABAC1, GPNMB, PIK3C2B, NAXD, NDUFB4, PAFAH1B1, NNMT, PEX11A, HMGCS1, GRIA2, TPD52L1, CTPS1, SLC31A2, TPBG, DBI, ALDH1A1, PDGFRL, BASP1, INSIG1, CDR2L,
CALR, SLCO3A1, IPO13, ID1, GCH1, BTBD3, PRAME, ISLR, ACAA1, DDR2, SLC7A5, NCAM1, MPRIP, ACSL1, ANXA4, HOXB2, AOPEP, HOXB6, PRSS8, AEBP1, RTN2, DDIT4, SLC2A6, GOLM1, SLPI,
TPSAB1, PCSK5, IFI30, BLNK, TNFRSF25, PCOLCE, ABCC5, ASS1, LAMP5, PI4KB, SLC30A1, SLC20A1, TTLL7, MMP7, PIK3R3, EMX2, CRTC3, PHGDH, PLXNC1

Down-regulated or lower (247):
A2M, ABCG1, ABCG2, ADAT1, ADO, AGTR1, AHSG, AK4, ALDH5A1, ALDH6A1, ALOX5AP, ANG, AP1S2, APOA2, APOBEC3A, APOC2, APOM, ARG1, ARHGDIB, ARL6IP1, ASCL1, AZIN1, B4GALT6, BCHE, BCL2A1,
BHLHE41, BMP4, BPHL, BTN3A2, CALML3, CAMK2N1, CAV2, CAVIN2, CCDC85B, CCNB1IP1, CCNB2, CD14, CD3D, CD3E, CD59, CD8A, CD9, CD93, CDH1, CDK1, CDKN1B, CES1, CETN3, CFDP1, CHEK2,
CHL1, CLCN3, CNIH3, COG7, COX4I1, CRYL1, CTTN, CX3CR1, CXADR, CXCL13, CXCL8, CYBA, CYBB, CYP7A1, DEFB1, DEFB4A, DIAPH2, DPH5, DSP, DUSP4, DUSP5, DUSP6, E2F2, EDNRB, EGR2,
EIF2S3, EIF3E, EIF3F, ERAP1, ERAP2, ETV1, F2R, FABP5, FBP1, FGGY, FMO2, FOS, FOSL1, FZD5, G0S2, GAS2, GATA3, GCA, GMFG, GNA13, GPM6B, GPX1, GREB1, GSTO1, HAL,
HDAC9, HLA-B, HMGA2, HMGB2, HMGN4, HNMT, HPRT1, HSD17B11, HSD17B8, ID4, IER3, IER5, IFI16, IFI27, IGFBP1, IL2RG, IL6ST, IMPDH2, IPO7, ITGA6, ITGB5, ITM2A, KCTD12, KIF14, KLF6,
KRT1, KRT14, KRT15, LAPTM5, LCP2, LGALS3, LTA4H, LTF, LY75, LYN, LYRM4, MAFF, MARCKS, MMP12, MOAP1, MREG, MRPL23, MYB, MYC, MYCL, NAV2, NEFH, NEK2, NES, NFE2L3,
NPDC1, NQO2, NRIP3, NSA2, NT5E, NUDT21, NVL, OARD1, OXTR, PAH, PAPSS2, PDE4B, PDP1, PEBP1, PECR, PERP, PHLDA1, PHLDA2, PIGP, PITPNC1, PJA2, PLAT, PLK1, PLSCR1, PLSCR4,
PMEL, PNMA1, PODXL, PRKCH, PSMD10, PTPRE, PTPRZ1, PTX3, RAC2, RALA, RBM3, RBM47, REEP5, RGS17, RMND1, RNASE6, RNASET2, RPL36, RPS4Y1, RRAS2, RSL1D1, S100A7, SATB2, SCAND1, SERINC5,
SERPINB3, SERPINB6, SERPINB9, SH2D1A, SIGIRR, SIRT3, SIRT5, SKAP1, SLA, SLC14A1, SLC17A5, SLC39A6, SOX9, SPARC, SPRY2, SPRY4, SRGN, SSR3, ST3GAL6, STC1, SYNJ2, TACSTD2, TCF7, TFPI, THBD,
TLR4, TM4SF1, TMEM14B, TMEM230, TNFAIP3, TNFSF10, TOMM20, TOP2A, TOX3, TRIB2, TRIOBP, TSPAN31, TUBB2A, TYR, TYRP1, USP14, UTRN, VSNL1, WWTR1, ZIC1, ZNF185, ZNF277
